Organism: Homo sapiens
Source: Enrichr library LINCS L1000 Chem Pert
Set type: genes differentially expressed after treatment with a drug or compound
Resource: https://clue.io/

Up-regulated or higher (128):
- ABCB6 (ATP binding cassette subfamily B member 6 (LAN blood group))
- ADAM10 (ADAM metallopeptidase domain 10)
- ADAMTS5 (ADAM metallopeptidase with thrombospondin type 1 motif 5)
- AGRN (agrin)
- AKAP12 (A-kinase anchoring protein 12)
- AKR1A1 (aldo-keto reductase family 1 member A1)
- ALDOC (aldolase, fructose-bisphosphate C)
- AMDHD2 (amidohydrolase domain containing 2)
- ANXA5 (annexin A5)
- ANXA6 (annexin A6)
- AOX1 (aldehyde oxidase 1)
- ARMCX1 (armadillo repeat containing X-linked 1)
- ASPH (aspartate beta-hydroxylase)
- ATP6V0E1 (ATPase H+ transporting V0 subunit e1)
- BLVRA (biliverdin reductase A)
- CAV2 (caveolin 2)
- CCN2 (cellular communication network factor 2)
- CCNG2 (cyclin G2)
- CD59 (CD59 molecule (CD59 blood group))
- CDH3 (cadherin 3)
- CDKN1A (cyclin dependent kinase inhibitor 1A)
- CHGB (chromogranin B)
- CHI3L2 (chitinase 3 like 2)
- CITED2 (Cbp/p300 interacting transactivator with ED-rich tail 2)
- CRABP1 (cellular retinoic acid binding protein 1)
- CRYAB (crystallin alpha B)
- CTSB (cathepsin B)
- CTSC (cathepsin C)
- CTSL (cathepsin L)
- DAPK1 (death associated protein kinase 1)
- DBN1 (drebrin 1)
- DPYSL2 (dihydropyrimidinase like 2)
- DYNLT3 (dynein light chain Tctex-type 3)
- ENO2 (enolase 2)
- ENPP1 (ectonucleotide pyrophosphatase/phosphodiesterase 1)
- EPHX1 (epoxide hydrolase 1)
- FADS1 (fatty acid desaturase 1)
- FADS2 (fatty acid desaturase 2)
- FAM50A (family with sequence similarity 50 member A)
- FGF13 (fibroblast growth factor 13)
- FN1 (fibronectin 1)
- FOXO4 (forkhead box O4)
- FSTL1 (follistatin like 1)
- G6PD (glucose-6-phosphate dehydrogenase)
- GAS1 (growth arrest specific 1)
- GLRX (glutaredoxin)
- GNAI2 (G protein subunit alpha i2)
- GNG11 (G protein subunit gamma 11)
- GPNMB (glycoprotein nmb)
- GPR137B (G protein-coupled receptor 137B)
- GPX3 (glutathione peroxidase 3)
- GRN (granulin precursor)
- GYG2 (glycogenin 2)
- H1-2 (H1.2 linker histone, cluster member)
- H2BC5 (H2B clustered histone 5)
- HCFC1R1 (host cell factor C1 regulator 1)
- HMG20B (high mobility group 20B)
- HSPB1 (heat shock protein family B (small) member 1)
- IDS (iduronate 2-sulfatase)
- JAG1 (jagged canonical Notch ligand 1)
- KRT14 (keratin 14)
- KRT6B (keratin 6B)
- KRT81 (keratin 81)
- LBH (LBH regulator of Wnt signaling pathway)
- LGMN (legumain)
- MAPT (microtubule associated protein tau)
- METRN (meteorin, glial cell differentiation regulator)
- MIA (MIA SH3 domain containing)
- MSX1 (msh homeobox 1)
- MT1F (metallothionein 1F)
- MT1X (metallothionein 1X)
- MYLK (myosin light chain kinase)
- NEAT1 (nuclear paraspeckle assembly transcript 1)
- NFIB (nuclear factor I B)
- NHERF1 (NHERF family PDZ scaffold protein 1)
- NIPSNAP1 (nipsnap homolog 1)
- NOTCH2NLA (notch 2 N-terminal like A)
- NPC2 (NPC intracellular cholesterol transporter 2)
- NPIPB3 (nuclear pore complex interacting protein family member B3)
- OAT (ornithine aminotransferase)
- PALLD (palladin, cytoskeletal associated protein)
- PBXIP1 (PBX homeobox interacting protein 1)
- PCSK1N (proprotein convertase subtilisin/kexin type 1 inhibitor)
- PDK4 (pyruvate dehydrogenase kinase 4)
- PECR (peroxisomal trans-2-enoyl-CoA reductase)
- PHYH (phytanoyl-CoA 2-hydroxylase)
- PLEKHB1 (pleckstrin homology domain containing B1)
- PNMA2 (PNMA family member 2)
- POLR2L (RNA polymerase II, I and III subunit L)
- PRAME (PRAME nuclear receptor transcriptional regulator)
- PRR7 (proline rich 7, synaptic)
- PRSS23 (serine protease 23)
- RAB29 (RAB29, member RAS oncogene family)
- RAB4A (RAB4A, member RAS oncogene family)
- RNASE1 (ribonuclease A family member 1, pancreatic)
- RRAD (RRAD, Ras related glycolysis inhibitor and calcium channel regulator)
- RRAGC (Ras related GTP binding C)
- RRAGD (Ras related GTP binding D)
- SCAND1 (SCAN domain containing 1)
- SCPEP1 (serine carboxypeptidase 1)
- SDC2 (syndecan 2)
- SERPINB2 (serpin family B member 2)
- SFRP1 (secreted frizzled related protein 1)
- SH3BGRL3 (SH3 domain binding glutamate rich protein like 3)
- SIGIRR (single Ig and TIR domain containing)
- SKAP2 (src kinase associated phosphoprotein 2)
- SLC38A6 (solute carrier family 38 member 6)
- SLC67A1 (solute carrier family 67 member 1)
- SNN (stannin)
- SOX4 (SRY-box transcription factor 4)
- SST (somatostatin)
- STXBP1 (syntaxin binding protein 1)
- SULT1A1 (sulfotransferase family 1A member 1)
- SULT1C2 (sulfotransferase family 1C member 2)
- TKT (transketolase)
- TM4SF20 (transmembrane 4 L six family member 20)
- TMEM135 (transmembrane protein 135)
- TMSB15A (thymosin beta 15A)
- TPP1 (tripeptidyl peptidase 1)
- TRPS1 (transcriptional repressor GATA binding 1)
- TSPAN3 (tetraspanin 3)
- TSPAN4 (tetraspanin 4)
- TUBA1A (tubulin alpha 1a)
- VAT1 (vesicle amine transport 1)
- VIM (vimentin)
- WDTC1 (WD and tetratricopeptide repeats 1)
- XYLT1 (xylosyltransferase 1)
- YPEL5 (yippee like 5)

Down-regulated or lower (78):
- MAP3K5 (mitogen-activated protein kinase kinase kinase 5)
- LPAR1 (lysophosphatidic acid receptor 1)
- MMP13 (matrix metallopeptidase 13)
- PSAT1 (phosphoserine aminotransferase 1)
- INPP1 (inositol polyphosphate-1-phosphatase)
- MPZL2 (myelin protein zero like 2)
- ALDH5A1 (aldehyde dehydrogenase 5 family member A1)
- PTPRZ1 (protein tyrosine phosphatase receptor type Z1)
- MCM2 (minichromosome maintenance complex component 2)
- BCAT1 (branched chain amino acid transaminase 1)
- PDZD2 (PDZ domain containing 2)
- RRM2 (ribonucleotide reductase regulatory subunit M2)
- EFEMP1 (EGF-like fibulin extracellular matrix protein 1)
- NCAPD3 (non-SMC condensin II complex subunit D3)
- ADGRE5 (adhesion G protein-coupled receptor E5)
- GPRC5A (G protein-coupled receptor class C group 5 member A)
- XIST (X inactive specific transcript)
- MAPK13 (mitogen-activated protein kinase 13)
- SLIT2 (slit guidance ligand 2)
- MAP4K4 (mitogen-activated protein kinase kinase kinase kinase 4)
- SLC35F2 (solute carrier family 35 member F2)
- MCCC2 (methylcrotonyl-CoA carboxylase subunit 2)
- UBE2C (ubiquitin conjugating enzyme E2 C)
- KLK11 (kallikrein related peptidase 11)
- FKBP11 (FKBP prolyl isomerase 11)
- CD58 (CD58 molecule)
- ENDOD1 (endonuclease domain containing 1)
- PAICS (phosphoribosylaminoimidazole carboxylase and phosphoribosylaminoimidazolesuccinocarboxamide synthase)
- NR1H2 (nuclear receptor subfamily 1 group H member 2)
- KLK10 (kallikrein related peptidase 10)
- SRPRB (SRP receptor subunit beta)
- EPCAM (epithelial cell adhesion molecule)
- CEACAM6 (CEA cell adhesion molecule 6)
- TLCD3A (TLC domain containing 3A)
- ADI1 (acireductone dioxygenase 1)
- MTHFD2 (methylenetetrahydrofolate dehydrogenase (NADP+ dependent) 2, methenyltetrahydrofolate cyclohydrolase)
- CFH (complement factor H)
- ABCE1 (ATP binding cassette subfamily E member 1)
- GINS2 (GINS complex subunit 2)
- ECPAS (Ecm29 proteasome adaptor and scaffold)
- BCLAF1 (BCL2 associated transcription factor 1)
- LEF1 (lymphoid enhancer binding factor 1)
- IL20RA (interleukin 20 receptor subunit alpha)
- SLC1A3 (solute carrier family 1 member 3)
- HDDC2 (HD domain containing 2)
- FIS1 (fission, mitochondrial 1)
- FERMT1 (FERM domain containing kindlin 1)
- FABP5 (fatty acid binding protein 5)
- MRPL3 (mitochondrial ribosomal protein L3)
- JADE2 (jade family PHD finger 2)
- XBP1 (X-box binding protein 1)
- SPRY2 (sprouty RTK signaling antagonist 2)
- ATF5 (activating transcription factor 5)
- CCNA2 (cyclin A2)
- AUTS2 (activator of transcription and developmental regulator AUTS2)
- MECOM (MDS1 and EVI1 complex locus)
- SLC27A2 (solute carrier family 27 member 2)
- MCM5 (minichromosome maintenance complex component 5)
- SLC7A5 (solute carrier family 7 member 5)
- STC2 (stanniocalcin 2)
- FOSL1 (FOS like 1, AP-1 transcription factor subunit)
- RFC3 (replication factor C subunit 3)
- QDPR (quinoid dihydropteridine reductase)
- CDKN2A (cyclin dependent kinase inhibitor 2A)
- GINS3 (GINS complex subunit 3)
- FGG (fibrinogen gamma chain)
- HMGB2 (high mobility group box 2)
- DPH2 (diphthamide biosynthesis 2)
- ODC1 (ornithine decarboxylase 1)
- PCSK6 (proprotein convertase subtilisin/kexin type 6)
- PNO1 (partner of NOB1 homolog)
- PPIF (peptidylprolyl isomerase F)
- CPE (carboxypeptidase E)
- GRWD1 (glutamate rich WD repeat containing 1)
- GPX2 (glutathione peroxidase 2)
- SFTPA2 (surfactant protein A2)
- CELF2 (CUGBP Elav-like family member 2)
- POLE2 (DNA polymerase epsilon 2, accessory subunit)

Set: LJP008 HT29 24H-pracinostat-0.37
